Organism: Homo sapiens
Source: Harmonizome dataset CM4AI KOLF21J CRISPRi Gene Perturbation Atlas
Set type: gene perturbation
Association: gene-gene perturbation associations by differential expression of gene A following perturbation of gene B
Measurement: gene expression by RNA-seq

Increased expression (222):
ABCC9, DSG3, UCN3, SCNN1G, MUSK, FAM86B2, GYPB, KCNMB1, TRIM77, UBE2U, HBA1, GPR151, PRODH2, CLEC12A, NECAB2, SLC5A1, SLC26A9, TMEM176B, TMEM176A, PRELP, AKR1C2, FOXA1, OR2AJ1, CRX, SERTM1,
SLC10A6, LOC102724877, ERAP2, PODN, FAM81B, SOST, ICAM2, MEIOB, PRR22, HMX3, MRC1, DLX4, MAGED4, OC90, COPZ2, ADAT3, S100A5, CORO6, TRPC5OS, BMP3, GPRC5D, SPMAP1, BNIP5, CCDC9B, H1-6,
DDC, YIPF7, MCHR2, HBG2, SCEL, DUSP8, TAFA3, CCDC190, H2BC3, FAM240A, WASL-DT, ADAMTSL4-AS2, NHERF4, CIBAR2, MUCL3, H2BW2, GSTT4, CFAP97D1, DOK7, FCMR, TLR4, OR2A12, TMEM235, CLDN5, ECT2L,
P2RY6, NTRK1, TSSK4, CFHR3, PIWIL3, PIWIL1, S100G, UGT2B7, GATA1, SMCP, LRRC71, FGFBP1, STARD6, PGA5, ALG10B, GTSF1, HLF, IL1B, LCN9, NANOGNB, C11orf97, KCNS1, SLC4A1, ZC3H12D, GPR12,
DMRT3, EDN2, KCNK4, IDI2, A3GALT2, STAB1, KRT17, KCNC2, OR3A3, SLC38A3, LCN1, C2orf66, LY96, TMEM139, COL17A1, RGCC, ENTPD8, CAGE1, P2RX6, C8orf89, KLK2, TBXA2R, FIBIN, PRPH, C11orf16,
PKDREJ, NPFFR1, FSHR, EMX2, CHRNA9, CMTM5, AMER2, CIB4, POU3F2, HPGDS, HAGH, CAMK2B, MEPE, GBX1, CHRM4, RNF222, NUTM2A, SFTA2, FGF10, ZNF831, BIN2, TMPRSS13, CFI, SPNS3, ABCA13,
C5AR2, KCNA1, TPD52L2, TOPAZ1, SLN, NKX6-1, MOS, CALML6, KPNA7, TMIGD3, GH1, ALOX15B, EMC2, ZNF736, JDP2, SOD3, TDRD6, TEKTIP1, BKGD, CSE1L, SLC16A2, NACA, TBC1D25, SSBP4, TTC23L,
LRRC28, ATCAY, DNAJB6, SYNGR1, EFCAB10, TCTN1, SPAG5, ARSI, MT1F, PARP14, NECTIN4, SYT5, CDC20B, APBB1IP, SLC5A6, MPPE1, PNKP, CYP3A43, SIRT5, PARP3, SLC17A6, URM1, ERVMER34-1, LIG3, CPLX1,
YRDC, PCBP3, MAPK12, C1QTNF12, LTAP1, DPH1, RBFOX2, CNGA4, SGO2, KLHDC2, ZNF576, LOC728743, RPS10, SEC22B, SKP1, SCP2, DGKZ, PPP1R18, ZDHHC7, DELE1, ANO5, SLC1A4

Decreased expression (111):
ITGB1BP2, ZNF324, UNC93A, EPN3, TRPM1, CXCL13, UBA7, DDX4, MAEL, NPIPB9, AHSG, SLC25A27, HEATR9, DENND6B, EVPL, NWD1, HIPK4, LGSN, PCBP2, CCDC38, PLK5, MPIG6B, OR2AT4, CIMIP7, ADGRD1,
OR4D1, PGAM4, COL20A1, TSPAN16, SLC5A2, OPTC, PATL2, EMILIN1, UPK3B, PTPRM, MTTP, MAP3K4-AS1, ANKLE2, PDZD9, DPRX, TOMM20L, SPINK9, SEZ6L, TRIM21, GPR141, LINC02762, POMGNT1, PTGES3L, RUMY3, SIPA1L2,
PPP2R3A, NEK1, IRS4, PHETA2, CACNG2, HDAC9, GPHRA, PIGK, HARBI1, KANK4, NPIPA5, VDAC1, KAT7, NDC1, STXBP5, STPG2, CYTH2, ZNF521, ANKRD36C, LTBR, TALDO1, DECR1, FBXL2, GPRASP1, KRTAP13-4,
SLC61A1, GNAT2, POMC, PPP1R15B, LRRC55, MRPS22, CABLES2, CXXC4, TMEM47, FRMD6, PPP1R12C, PSME1, ZNF70, CUL1, SLC16A3, SHLD3, BATF2, REXO2, FST, NFKBIA, ARHGAP27, SLC19A1, UNK, CARD11, DYNC2H1,
TPR, FBXL12, COG4, MKRN1, STARD3, ACOT13, ORMDL2, KATNIP, MYH10, CLCC1, SURF1

Set: PLK3
polo-like kinase 3. Cytokine-inducible kinase is a putative serine/threonine kinase. CNK contains both a catalytic domain and a putative regulatory domain. It may play a role in regulation of cell cycle progression and tumorigenesis. [provided by RefSeq, Jul 2008] (NCBI Entrez Gene Database, 1263)
